CPC006 THP1 6H-BRD-K05649647-20.0
Homo sapiens, Enrichr library LINCS L1000 Chem Pert

Set type: genes differentially expressed after treatment with a drug or compound
Resource: https://clue.io/

Up-regulated or higher (138):
- HUNK (hormonally up-regulated Neu-associated kinase)
- BAP1 (BRCA1 associated deubiquitinase 1)
- FAM120A (family with sequence similarity 120 member A)
- SLC27A3 (solute carrier family 27 member 3)
- ASRGL1 (asparaginase and isoaspartyl peptidase 1)
- NALF1 (NALCN channel auxiliary factor 1)
- EXOSC8 (exosome component 8)
- TAF1A (TATA-box binding protein associated factor, RNA polymerase I subunit A)
- RPA2 (replication protein A2)
- STUB1 (STIP1 homology and U-box containing protein 1)
- RAD50 (RAD50 double strand break repair protein)
- WFDC8 (WAP four-disulfide core domain 8)
- CCND2 (cyclin D2)
- ANP32A (acidic nuclear phosphoprotein 32 family member A)
- ERLIN1 (ER lipid raft associated 1)
- BAHCC1 (BAH domain and coiled-coil containing 1)
- FBXL12 (F-box and leucine rich repeat protein 12)
- IPPK (inositol-pentakisphosphate 2-kinase)
- FAM131B (family with sequence similarity 131 member B)
- EI24 (EI24 autophagy associated transmembrane protein)
- CILP (cartilage intermediate layer protein)
- CCKBR (cholecystokinin B receptor)
- CDH3 (cadherin 3)
- GYS1 (glycogen synthase 1)
- CYP2W1 (cytochrome P450 family 2 subfamily W member 1)
- PLEKHH3 (pleckstrin homology, MyTH4 and FERM domain containing H3)
- ATP2B2 (ATPase plasma membrane Ca2+ transporting 2)
- ENPP1 (ectonucleotide pyrophosphatase/phosphodiesterase 1)
- SQLE (squalene epoxidase)
- ITPR1 (inositol 1,4,5-trisphosphate receptor type 1)
- OVOL1 (ovo like transcriptional repressor 1)
- ACOX1 (acyl-CoA oxidase 1)
- DKK3 (dickkopf Wnt signaling pathway inhibitor 3)
- CCL25 (C-C motif chemokine ligand 25)
- CRBN (cereblon)
- CHN1 (chimerin 1)
- CEP104 (centrosomal protein 104)
- SLC29A1 (solute carrier family 29 member 1 (Augustine blood group))
- FSCN1 (fascin actin-bundling protein 1)
- COQ8B (coenzyme Q8B)
- UBQLN2 (ubiquilin 2)
- PHGDH (phosphoglycerate dehydrogenase)
- CDC14B (cell division cycle 14B)
- ACP1 (acid phosphatase 1)
- CDK13 (cyclin dependent kinase 13)
- H3C11 (H3 clustered histone 11)
- CCDC144A (coiled-coil domain containing 144A)
- BLVRA (biliverdin reductase A)
- PSORS1C2 (psoriasis susceptibility 1 candidate 2)
- CBLL1 (Cbl proto-oncogene like 1)
- ARHGEF3 (Rho guanine nucleotide exchange factor 3)
- SACM1L (SAC1 like phosphatidylinositide phosphatase)
- SSBP2 (single stranded DNA binding protein 2)
- CCDC81 (coiled-coil domain containing 81)
- BTD (biotinidase)
- AP2S1 (adaptor related protein complex 2 subunit sigma 1)
- HFE (homeostatic iron regulator)
- KIF5C (kinesin family member 5C)
- HDC (histidine decarboxylase)
- GRHPR (glyoxylate and hydroxypyruvate reductase)
- H2BC8 (H2B clustered histone 8)
- BET1 (Bet1 golgi vesicular membrane trafficking protein)
- FBXO9 (F-box protein 9)
- EPM2A (EPM2A glucan phosphatase, laforin)
- CRTAP (cartilage associated protein)
- BCAT2 (branched chain amino acid transaminase 2)
- CDHR1 (cadherin related family member 1)
- AVIL (advillin)
- LOX (lysyl oxidase)
- BTF3P11 (basic transcription factor 3 pseudogene 11)
- MTNAP1 (mitochondrial nucleoid associated protein 1)
- SPPL2B (signal peptide peptidase like 2B)
- GRID2 (glutamate ionotropic receptor delta type subunit 2)
- KLHL27 (kelch like family member 27)
- GAS8-AS1 (GAS8 antisense RNA 1)
- XPNPEP1 (X-prolyl aminopeptidase 1)
- CEP76 (centrosomal protein 76)
- PDIA5 (protein disulfide isomerase family A member 5)
- SIKE1 (suppressor of IKBKE 1)
- SRGN (serglycin)
- POLR3F (RNA polymerase III subunit F)
- BMP4 (bone morphogenetic protein 4)
- PLXDC1 (plexin domain containing 1)
- RNASEH2A (ribonuclease H2 subunit A)
- CNTN1 (contactin 1)
- FRS3 (fibroblast growth factor receptor substrate 3)
- BTBD3 (BTB domain containing 3)
- NALF2 (NALCN channel auxiliary factor 2)
- SSTR3 (somatostatin receptor 3)
- SLC19A4P (solute carrier family 19 member 4, pseudogene)
- MVB12B (multivesicular body subunit 12B)
- C5 (complement C5)
- PLSCR2 (phospholipid scramblase 2)
- ABCC6 (ATP binding cassette subfamily C member 6)
- AGGF1 (angiogenic factor with G-patch and FHA domains 1)
- CALHM2 (calcium homeostasis modulator family member 2)
- FKSG49 (hepatocellular carcinoma-associated antigen HCA25b)
- DCTD (dCMP deaminase)
- IFNA2 (interferon alpha 2)
- EPOR (erythropoietin receptor)
- LSM14A (LSM14A mRNA processing body assembly factor)
- AMDHD2 (amidohydrolase domain containing 2)
- ACO2 (aconitase 2)
- PRKAG2 (protein kinase AMP-activated non-catalytic subunit gamma 2)
- HUS1 (HUS1 checkpoint clamp component)
- PAGR1 (PAXIP1 associated glutamate rich protein 1)
- ANXA11 (annexin A11)
- AKR1C2 (aldo-keto reductase family 1 member C2)
- FBXW11 (F-box and WD repeat domain containing 11)
- SLC22A1 (solute carrier family 22 member 1)
- C11ORF48
- CDKL1 (cyclin dependent kinase like 1)
- GGTLC1 (gamma-glutamyltransferase light chain 1)
- PLXNA1 (plexin A1)
- PGGT1B (protein geranylgeranyltransferase type I subunit beta)
- DCAF10 (DDB1 and CUL4 associated factor 10)
- CPD (carboxypeptidase D)
- VAPB (VAMP associated protein B and C)
- OGT (O-linked N-acetylglucosamine (GlcNAc) transferase)
- CACNA2D2 (calcium voltage-gated channel auxiliary subunit alpha2delta 2)
- HLF (HLF transcription factor, PAR bZIP family member)
- CTTN (cortactin)
- PKP3 (plakophilin 3)
- C2CD5 (C2 calcium dependent domain containing 5)
- TLCD3A (TLC domain containing 3A)
- PUDP (pseudouridine 5'-phosphatase)
- SLC30A10 (solute carrier family 30 member 10)
- GREM2 (gremlin 2, DAN family BMP antagonist)
- HK1 (hexokinase 1)
- ATP6V0E1 (ATPase H+ transporting V0 subunit e1)
- TRIM13 (tripartite motif containing 13)
- ADH5 (alcohol dehydrogenase 5 (class III), chi polypeptide)
- CHTOP (chromatin target of PRMT1)
- SNAPC3 (small nuclear RNA activating complex polypeptide 3)
- PODXL (podocalyxin like)
- PAX4 (paired box 4)
- UNC93B1 (unc-93B1 regulator of TLR signaling)
- SLC25A13 (solute carrier family 25 member 13)

Down-regulated or lower (103):
CIAPIN1, HDLBP, DNAJB6, ASB8, HLA-DPA1, CASP7, ANGEL2, RARB, COPB2, FASTKD1, CYP1A1, BBLN, CXCR1, DEXI, ZNF451, COL19A1, ATP7A, ZNF783, SINHCAF, CDH2, HSPA1L, COG7, AGK, ZNHIT3, IKBKE,
ADGB, DBR1, CNOT4, CENPC, FAM149A, GAS7, CASP2, ERAL1, PIN1, BSPRY, SMARCC1, MAPKAPK2, ZDHHC6, CAST, DUSP4, NOTCH1, ZNF79, GULP1, ZNHIT2, COBLL1, GTF3A, CEP135, HEBP2, DEPDC5, IER3,
COX5A, HTR5A, IL1R1, AHCYL2, CD320, RLBP1, GTPBP10, EGFR, RGS10, DPYSL4, FN1, FLAD1, CTNNA1, AOX1, HSP90AA1, LHX1, ATP6V1D, ZNHIT6, PTK2, GYG2, TIMM22, ATP2C1, ANO10, ADAMTS9, CD74,
CDC14A, GSDME, HSD17B12, CCL4, GART, GUCY1A2, CCDC92, ITGB3, CDC16, BLOC1S1, ARID4B, EML3, ATF7IP, NREP, CRYBB1, ABHD5, ADCK2, ACAA1, SHLD2, ZNF787, EPS15, GNAI2, ARL6IP1, HFE, ACSBG1,
ZNF586, EHBP1, HESX1
